CPC009 MCF7 24H-BRD-K56111351-10.0
Homo sapiens, Enrichr library LINCS L1000 Chem Pert

Set type: genes differentially expressed after treatment with a drug or compound
Resource: https://clue.io/

Up-regulated or higher (76):
ATG3, SZRD1, ABHD2, AVIL, PMAIP1, CASKIN2, ST8SIA3, ECPAS, CLTA, FEN1, ITPK1, DPY19L4, RENBP, CDC14A, EI24, ZZZ3, CRB1, ATP2B3, ACOX1, IBTK, ART3, KIAA0319L, TES, CCL5, KLK3,
TADA3, INKA2, H2BC8, CAPN10, CADM4, TMEM161A, TCF12, EXT1, ERBB3, ABCE1, AAGAB, COPS8, CACNG4, PPP2R5B, PTGDR, ERBIN, HTT, PPP2R5D, CD81, CD40, NPRL3, ODR4, CLEC1B, EP300, GFAP,
ANKRD12, CIZ1, ALOX5AP, APEH, XPNPEP1, PKLR, DNAJC6, OLFML2B, BLVRB, ALDH1A3, ALDOA, TBC1D1, CLN3, IDUA, ATP6V1E1, SLC25A13, ZZEF1, KCNQ2, EHMT1, CEP104, BNC2, IPO7, ANKRA2, IFNGR1, CETN3,
RNASEH1

Down-regulated or lower (109):
ITGA8, CISD1, GPAA1, INF2, PIN1, NOTCH1, LSR, SOCS2, ALDH6A1, UFM1, ATN1, CYP4F11, DDX47, URI1, GYG2, NPEPL1, MTCL1, B4GALT1, NOP16, ECEL1, DBR1, HTR3A, ACAT2, EHF, CASP1,
ADAM28, WIPI1, FASTKD2, ADRB2, MRPS16, DHRS2, BIRC3, FOXD2, DENND3, CIRBP, CYB5B, CXCR3, CREBBP, ALMS1, TSPAN6, ING1, AAK1, GNAT1, GTPBP4, CCHCR1, CDK19, ARSD, UGDH, PPAT, CCDC92,
AKT3, CCDC15, SLC25A4, AP3S2, ZBTB3, ATG9A, PPIL2, DNTTIP2, COG7, IL27RA, DLGAP1, CASP2, CLU, CREBZF, CYP2R1, FLT1, AGAP2, LRRC15, BCS1L, METRN, PATZ1, DPM3, RAI14, P2RY2, DOCK6,
CREB3L1, IGHM, WASHC4, CFLAR, OPLAH, GLRX, HELLS, ANPEP, CDK10, TSEN2, COMMD8, MIA2, EPB41L1, CD207, CTNND1, STAT1, GNG11, HTR2C, ALDH4A1, ACKR4, CD8B, BTF3, TMCO1, H4C4, PIK3R3,
AKR1D1, CDC5L, CEP83, CPM, TICAM1, XK, CDADC1, EDNRB, AUP1
